Set: CPC006 MCF7 24H-ym-155-0.31
Species: Homo sapiens
Database: Enrichr library LINCS L1000 Chem Pert
Set type: genes differentially expressed after treatment with a drug or compound
Resource: https://clue.io/

Up-regulated or higher (223):
ARHGAP33, ATP2B3, HLA-DRB4, CCDC59, HNRNPA3, ZBTB24, KDM4A, COL4A3, PCNA, CHPF2, UGCG, CHAC1, ZSWIM1, INTS9, JAG2, SNHG32, CCND2, PPP2R5C, XPNPEP2, PRCP, CTSB, HSPA14, ARHGDIA, PROM1, EFNB2,
NRP2, AK2, ITGB2, ID4, CXCR5, ARSD, AASS, CEP104, AKR1B1, MAPKBP1, AKIRIN2-AS1, ZNF148, YME1L1, CASP1, C1orf35, WASHC3, GTF3C2, PRR14L, TANK, HUS1, DDX31, HNRNPAB, FBXL12, DTL, CCL25,
DGCR11, HSP90B1, CACNG4, IL21R, CCKAR, WSB1, LAP3, L1CAM, ARHGAP35, ATP5MJ, ANKRA2, POLR2I, ZNF335, USP15, ACD, ITGA8, TDRD3, DICER1, IL16, ZC3H7B, AKR1A1, ACTG1, HUNK, CD44, CAPN10,
NPAS1, SMYD3, TCTN1, ZNF93, PRAMEF11, GPR22, ABCD3, REEP5, FOXC2, CACNG5, TCP10L3, DDB1, GABRB3, CEP76, PKLR, ARHGEF3, CPD, ARHGAP19, POU4F2, UBE2C, FBXO7, APOE, ARHGAP22, CACNA1I, ZSCAN5A,
DNMT1, TAF1A, CAPRIN1, MLEC, CYLD, NUDT21, PKP3, TANC2, HLF, BTD, UTP14A, HNF4G, LAMB1, IDUA, TXNRD1, IGHM, IFT122, JPT2, NALF1, FZD3, SIRT3, CDC40, GPR107, ARL6IP1, MBNL1,
KRT5, NCR1, COPZ1, NRXN2, PGGT1B, KCNJ12, CLIP1, PIH1D1, ABCF2, PAX4, ATP5F1D, TFAP2A, FAIM, RELB, ADCYAP1, KHDRBS3, HEMK1, DDX28, TIPARP, ITGB1BP1, PLCE1, PNP, TAF4, ATP1B2, UCP3,
RPS6KB1, ITGA2B, COL10A1, ACAA2, ZWINT, CHD8, HOMER2, ALOX5AP, PDE4DIP, C11orf71, ITPR1, IFNA14, TSKU, ZKSCAN4, KIRREL1, NPRL3, EPHX2, DNAH6, CRBN, CRYGB, DTX2, IL13RA1, SFRP1, RAD50, ALDH9A1,
NABP1, CDK10, IVD, TG, ATP2B1, CA4, ZRSR2, PGAM1, EN1, ARID5B, SH3BP5, TAFAZZIN, NPTN, ZNF586, AMDHD2, IPO7, HDC, SLC25A13, MAB21L1, OR10J1, IFNW1, NPR2, PTK2B, CTNNAL1, ZWILCH,
AQP1, UBQLN2, PRPF18, GRN, MYCBP2, DUSP5, EPOR, AURKA, OGT, ALDH3A1, CCR9, ATP11A, CDC42EP4, HNRNPH2, H2BC4, MYOZ2, TBC1D1, SYNRG, KAZALD1, DNAI2, TLR5, FAM149B1, LOX

Down-regulated or lower (161):
ABCC3, ABCD1, ABCG1, ACACB, ACAT1, ACTB, ADCY2, ADD3, ADGRB1, ADGRB3, AGBL5, AKAP1, ALAD, ALDH3B1, ALDH6A1, ALPK3, AMBN, ANKRD12, APH1A, APOL5, ATF7IP, ATIC, ATP5MG, ATP6V1D, ATP9A,
ATXN7L1, AURKA, AVPR1A, B4GALT7, BABAM2, BAHD1, BBS9, BCAT1, BLNK, BLOC1S1, BMAL1, BUB1, C6orf62, CACNB1, CALR, CAPN3, CAPNS1, CASKIN2, CASP10, CAT, CBX1, CCDC28A, CCDC33, CCT3, CCT7,
CD6, CD68, CDC16, CDKN2AIP, CENPM, CFHR2, CFLAR, CHD4, CIB2, CISD1, CLPP, CNOT4, COIL, COL1A1, COL4A6, COMMD4, COMP, CPNE1, CPS1, CPT2, CREBBP, CREBZF, CSH1, CSNK1A1, CTR9,
CTTN, CUL4A, DAB1, DCAF16, DCPS, DDR1, DDX19A, DDX21, DENR, DEPDC5, DHRS2, DNPEP, DUSP14, DYNLL1, EDNRB, EED, EGFR, ELP5, EPX, ERG28, ETF1, EVA1B, EXO5, EXOC2, FBRS,
FCER2, FER, FGFR2, FHOD3, FLAD1, FOXO4, FRZB, FXYD6, GAP43, GAR1, GARNL3, GARRE1, GCNT3, GEMIN4, GGA1, GPER1, GPR161, GPX3, GYPB, HADHB, HESX1, HGSNAT, HIVEP2, HTRA2, IFNA2,
IPO13, ITFG1, KDSR, LBR, LSM6, LSR, MNAT1, MSH6, NFIB, NGRN, NISCH, NOL3, NPEPL1, NR1I2, NTRK2, PCM1, PLEKHJ1, PUM2, RAB27A, RASA1, RASGRF1, RETREG2, RFNG, RITA1, SATB1,
TFDP1, TIMELESS, TMEM109, TOR1A, TRAK2, TSPAN3, TSR3, WASHC4, YJU2, ZNF274, ZNF862
